# CPC016 MCF7 24H-BRD-K80348542-10.0

Organism: Homo sapiens
Source: Enrichr library LINCS L1000 Chem Pert
Set type: genes differentially expressed after treatment with a drug or compound
Resource: https://clue.io/

Up-regulated or higher (123):
AASS ABCA5 ABCA6 ABHD2 ADAM20 ADAMTS7 ADCYAP1 AKR1C3 ALDH4A1 AMDHD2 AP2S1 AQP1 ARHGAP11A ARID5B ART1 ASGR2 ASH1L ATP10D ATP2C1 ATXN10 BAG4 BAP1 BEX4 BHLHE40 BTN2A2
C11orf71 CACNG5 CALM1 CALU CBX3 CCDC59 CCND2 CD3E CD47 CDH6 CDKN2D CENPF CEP104 CERS4 CFH CHD7 CHD8 CHKB CNOT4 COL2A1 CRHR2 CRYGB CTBP1 CXCR5 CYLD
DHRS7 DHX40 DKFZP434A062 DMP1 DOCK9 DPM2 DR1 DSTN DYRK1B DYRK2 DYRK3 EGF EI24 ELAVL1 EPB41L2 EPHA3 ETF1 FAIM FAM174C FBXW10B FGF6 FOXC2 FRY FUT6 G3BP1
GAR1 GARRE1 GGT1 GULP1 H2BC4 HDAC6 HFE HOMER2 IPO13 JPT2 KAT8 KLHL21 LAP3 LILRB3 MLN NABP1 NHLRC2 NPTN NPTX1 PCM1 PLEKHH3 PNP POLR1C PPP1CC PPP6C
PRCP PRDM11 PRKY PROS1 PTPRF PWP1 RAB5A RAD50 RAD51C RAP1GAP RASL12 SYK SZRD1 TAF1A TAF4 TBC1D1 TLCD3A TRIM13 UBQLN2 UGCG WASHC4 XBP1 ZDHHC8BP

Down-regulated or lower (114):
- CDHR5 (cadherin related family member 5)
- ASB4 (ankyrin repeat and SOCS box containing 4)
- ANXA2P2 (annexin A2 pseudogene 2)
- LBR (lamin B receptor)
- CNOT4 (CCR4-NOT transcription complex subunit 4)
- SLC35F2 (solute carrier family 35 member F2)
- HESX1 (HESX homeobox 1)
- SPP1 (secreted phosphoprotein 1)
- DYRK1A (dual specificity tyrosine phosphorylation regulated kinase 1A)
- DIAPH1 (diaphanous related formin 1)
- CDHR1 (cadherin related family member 1)
- ATP6V0A1 (ATPase H+ transporting V0 subunit a1)
- INF2 (inverted formin 2)
- ATP9A (ATPase phospholipid transporting 9A)
- DFFB (DNA fragmentation factor subunit beta)
- ABCA1 (ATP binding cassette subfamily A member 1)
- ATP2C1 (ATPase secretory pathway Ca2+ transporting 1)
- ARAP2 (ArfGAP with RhoGAP domain, ankyrin repeat and PH domain 2)
- APOL3 (apolipoprotein L3)
- ATP2A3 (ATPase sarcoplasmic/endoplasmic reticulum Ca2+ transporting 3)
- DDOST (dolichyl-diphosphooligosaccharide--protein glycosyltransferase non-catalytic subunit)
- AKAP13 (A-kinase anchoring protein 13)
- CCR4 (C-C motif chemokine receptor 4)
- SATB1 (SATB homeobox 1)
- RETREG2 (reticulophagy regulator family member 2)
- CENPC (centromere protein C)
- HMBS (hydroxymethylbilane synthase)
- TP53 (tumor protein p53)
- KIFBP (kinesin family binding protein)
- GNAS (GNAS complex locus)
- HMGN5 (high mobility group nucleosome binding domain 5)
- CHD3 (chromodomain helicase DNA binding protein 3)
- KNG1 (kininogen 1)
- GPR161 (G protein-coupled receptor 161)
- HAND2 (heart and neural crest derivatives expressed 2)
- NFIL3 (nuclear factor, interleukin 3 regulated)
- HHEX (hematopoietically expressed homeobox)
- ISYNA1 (inositol-3-phosphate synthase 1)
- PCMT1 (protein-L-isoaspartate (D-aspartate) O-methyltransferase)
- CASK (calcium/calmodulin dependent serine protein kinase)
- EFCAB14 (EF-hand calcium binding domain 14)
- FBP2 (fructose-bisphosphatase 2)
- STAT5B (signal transducer and activator of transcription 5B)
- CAPN3 (calpain 3)
- CALY (calcyon neuron specific vesicular protein)
- COPB2 (coat protein complex I subunit beta 2)
- DBP (D-box binding PAR bZIP transcription factor)
- ARMH3 (armadillo like helical domain containing 3)
- CHCHD7 (coiled-coil-helix-coiled-coil-helix domain containing 7)
- CLSTN1 (calsyntenin 1)
- CEACAM3 (CEA cell adhesion molecule 3)
- GUCY1A2 (guanylate cyclase 1 soluble subunit alpha 2)
- PSMC6 (proteasome 26S subunit, ATPase 6)
- XK (X-linked Kx blood group antigen, Kell and VPS13A binding protein)
- CACFD1 (calcium channel flower domain containing 1)
- NOTCH1 (notch receptor 1)
- CTSD (cathepsin D)
- FN1 (fibronectin 1)
- CENPN (centromere protein N)
- MNAT1 (MNAT1 component of CDK activating kinase)
- TENT4A (terminal nucleotidyltransferase 4A)
- GNPAT (glyceronephosphate O-acyltransferase)
- CLTA (clathrin light chain A)
- DNAJB1 (DnaJ heat shock protein family (Hsp40) member B1)
- CLTCL1 (clathrin heavy chain like 1)
- OLFML2B (olfactomedin like 2B)
- ANKRD46 (ankyrin repeat domain 46)
- HOXD10 (homeobox D10)
- VCAN (versican)
- CABP5 (calcium binding protein 5)
- TARBP1 (tRNA guanosine 2 -O-methyltransferase TARBP1)
- ATP6V1D (ATPase H+ transporting V1 subunit D)
- ADAM3A (ADAM metallopeptidase domain 3A (pseudogene))
- TNFRSF11B (TNF receptor superfamily member 11b)
- DNAJC9 (DnaJ heat shock protein family (Hsp40) member C9)
- ACTR5 (actin related protein 5)
- CAPNS1 (calpain small subunit 1)
- DSP (desmoplakin)
- CPOX (coproporphyrinogen oxidase)
- CORT (cortistatin)
- POP4 (POP4 ribonuclease P/MRP subunit)
- GPR85 (G protein-coupled receptor 85)
- PGRMC1 (progesterone receptor membrane component 1)
- AFF1 (ALF transcription elongation factor 1)
- BAZ2A (bromodomain adjacent to zinc finger domain 2A)
- CRYBB1 (crystallin beta B1)
- TMEM258 (transmembrane protein 258)
- ELL (elongation factor for RNA polymerase II)
- KANSL1L (KAT8 regulatory NSL complex subunit 1 like)
- DPYD (dihydropyrimidine dehydrogenase)
- ST7 (suppression of tumorigenicity 7)
- RAI14 (retinoic acid induced 14)
- ANXA2P1 (annexin A2 pseudogene 1)
- CALR (calreticulin)
- MTF2 (metal response element binding transcription factor 2)
- LAMB4 (laminin subunit beta 4)
- RRP8 (ribosomal RNA processing 8)
- ZDHHC6 (zDHHC palmitoyltransferase 6)
- DHRS2 (dehydrogenase/reductase 2)
- ARFGEF1 (ARF guanine nucleotide exchange factor 1)
- CACNG2 (calcium voltage-gated channel auxiliary subunit gamma 2)
- AGK (acylglycerol kinase)
- ARL1 (ARF like GTPase 1)
- CABIN1 (calcineurin binding protein 1)
- CIZ1 (CDKN1A interacting zinc finger protein 1)
- ELK4 (ETS transcription factor ELK4)
- HLTF (helicase like transcription factor)
- MACF1 (microtubule actin crosslinking factor 1)
- DCAF16 (DDB1 and CUL4 associated factor 16)
- HFE (homeostatic iron regulator)
- FLAD1 (flavin adenine dinucleotide synthetase 1)
- ARRB2 (arrestin beta 2)
- HLF (HLF transcription factor, PAR bZIP family member)
- EML3 (EMAP like 3)
